Gene set: 3hr enalapril
Species: Rattus norvegicus
Database: Enrichr library TG GATES 2020
Set type: genes differentially expressed in rat or human cells and tissues after a compound
Resource: https://toxico.nibiohn.go.jp/english/

Genes (57):
Elavl1, Trmt10c, Rasgef1b, Slc38a2, Sall1, Oaf, Il6r, Pspc1, Dennd1b, Pdk4, Maf1, Snx11, Pim3, Nqo1, Edil3, Il13ra2, Rhpn2, Rbm39, Prkag2, Foxa3, Slc25a25, Akr1d1, Ppan, Dguok, Tat,
Hdgf, Urad, Trmt61a, Hyls1, Dusp6, Noct, Pde4b, Osgin1, Tmem164, Ube2g2, Slc25a15, Inhba, Rab30, Pira2, Gtpbp4, Spag9, Epb41, Got1, Usp18, Angptl4, Rgs16, Pla2g12a, Lpin1, Pdzrn3, Atp1b1,
Neurl1, Rgs3, Mbnl2, Sds, Irs2, Pptc7, Pdia5
